Organism: Homo sapiens
Source: Enrichr library LINCS L1000 Chem Pert
Set type: genes differentially expressed after treatment with a drug or compound
Resource: https://clue.io/

Up-regulated or higher (157):
CTNNA1, COTL1, HCCS, TRIM13, DLGAP1, UNC93B1, ARHGAP28, PDE4DIP, DPM2, CA12, ERG28, ANP32A, ARHGEF18, IL15, CEP72, SPP1, B9D2, PAX4, EP400, PRKAG2, BAP1, BUB1, PKP3, ELAVL1, GMNN,
ADRA2A, NPR2, CCDC106, SPACA9, CBLL1, CALU, SOD2, APIP, CYP2W1, PRX, DSG1, H4C1, JPT2, CREB3L1, ATP2B1, COX7A2, SNAPC3, GRID2, RNASEH2A, SRC, AKR1C2, PRDM11, ASIC2, ATP11A, DAZAP2,
AK2, FERRY3, ADAMTS8, SOX11, AKT1, IL22RA1, ANK2, ADH5, SYNGR3, C2CD5, SERPINB13, CXCL11, DARS1, ADD3, CLPX, HOXB8, GULP1, LGALS4, LOXL1, HNRNPA3, CAPN10, PKLR, RRP8, MNAT1, HUS1,
GAA, FBXL12, SORBS3, COX7B, DSE, CRTC3, RFX1, ETV2, PPIL2, HRC, CTBP2, EDEM3, MVB12B, EZH1, SPPL2B, SLC22A1, APOE, AHR, PTGDR, SNCA, RPA1, CAP1, RBM15B, CDKN3, SPINK2,
VWA7, GUF1, CRY2, C5, CDC25B, PPARG, EPOR, HSD17B11, CACNA1D, GTSE1, DNMT3L, TCF12, NQO2, CCHCR1, GNL2, BAX, APOOL, NOTCH1, UCP3, POLR3F, COL1A1, EIF5B, RPL18, CCL25, CHRDL1,
EDA2R, COL8A2, CDKN2D, RFPL2, ATG9A, NPEPL1, DCAF10, CRISP3, CLCN7, PLCE1, CDHR1, RGS5, CCR9, SLC3A2, SPDL1, SQLE, MPC2, ITGB5, CDH10, PTPN21, POLD4, CFH, GNB5, DNAJC6, GNG5,
ERLIN1, STX1A, ADCY9, PPP1R14B, RREB1, PLXNA1, ALOX5AP

Down-regulated or lower (105):
ABHD2, ACOX1, ACTR5, ADAM5, ADGRE3, AKAP9, ALDH4A1, ALDOA, AMD1, AMH, ANKRD36BP2, APOC4, ARFGAP1, ARL1, ASGR2, ATP6V1D, ATP8B4, ATXN2L, BAD, BBIP1, BCAR3, BCKDHB, BCL6, BMP5, BRCA2,
BTN3A1, C19orf53, C2CD2, C8A, CACFD1, CACNG2, CALR, CASP7, CD14, CD47, CD86, CDC25A, CDHR5, CDKL5, CENPA, CES3, CHD9, CHRNA5, CLIC4, CNN3, CNOT4, CNTLN, COPB2, CRYBB1, CTSE,
CYP1A1, DAXX, DBN1, DEGS1, DEPP1, DUSP3, DUSP4, EED, EGFR, FBXO11, FGFR2, FZD7, GABRR2, GPRC5B, GRB14, GRK3, GTF2A1, GUCY1A2, H2AC6, H2AZ2, HLA-DRA, HMBS, HNRNPL, IGSF3, KIFBP,
LAGE3, LINC01565, MACF1, MAPKAPK2, ME2, MYL9, NIBAN1, NR4A2, NUS1P3, ODR4, OXCT1, P4HA2, PIP4K2B, PLS1, PSMG1, RAB27A, RECK, SENP6, SMNDC1, SPTAN1, STAT5B, TGFBR2, TGM1, TIMM17B, TMEM259,
ZC2HC1C, ZNF232, ZNF821, ZNF83, ZNF862

Gene set: CPC004 VCAP 24H-niclosamide-10.0
